Organism: Homo sapiens
Source: MSigDB 2026.2.Hs, computational perturbation signatures

Members (240):
A2M, ABCB4, ABCG5, ABHD14B, ABHD2, ABHD6, ACP5, ACSBG1, ACSL3, ACY1, AGAP3, ALX1, ANKH, AP1S2, APOBEC3C, APOD, ARHGAP18, ARHGAP31, ARPC1B, ASB9, ATOX1, ATP10B, ATP1A1, AZGP1, B4GALT6,
BACE2, BAMBI, BATF2, BCL2A1, BIN3, BTBD19, C10orf90, C11orf24, C13orf46, C1QTNF1, C3AR1, CAPN3, CAPN5, CCDC188, CD22, CD302, CD63, CDH19, CEACAM1, CFAP161, CHST6, CMTM7, CREB3L2, CRYL1, CSAG1,
CSPG4, CST1, CTNNB1, CTSE, CUBN, CYP27A1, DAAM2, DAB2, DCT, DDO, DNAJC22, DUSP4, DUSP6, ECM1, EDNRB, EGR3, EMILIN2, ENDOD1, ENG, ETV4, ETV5, FAM167B, FBXO7, FCGR2A, FCMR,
FGFBP2, FKBP1A, FMN1, GALE, GAS7, GIMAP2, GJB1, GJC3, GLCE, GLMP, GLYCTK, GMPR, GNG2, GPR55, GPSM3, GRAP2, GSN, GSTM4, GSTO1, GYPC, HBE1, HEXA, HEXB, HLA-DPA1, HNMT,
HPS1, HPSE2, IFFO1, IFI16, IFI35, IGF2BP2, IL16, IL1RAPL1, IL24, INPP4B, INPP5F, ITM2C, ITPRID2, KCNAB1, KLHL21, KLHL33, LCP2, LGALS3, LGALS3BP, LPCAT2, LPXN, LRCH1, LRPAP1, LRRC2, LYL1,
LYZ, MAD1L1, MAGEA12, MAGEC1, MAP3K11, MCAM, MELTF, MFSD12, MGAM2, MGAT5, MIA, MIMS2, MLANA, MMP1, MMP8, MPG, MPZ, MX2, NBL1, NES, NFATC2, NOTCH4, NRROS, NUDT4, OAF,
P2RX7, PAEP, PARVA, PARVB, PAX3, PEPD, PHACTR1, PHC2, PLA1A, PLAT, PLEKHO2, PLOD3, PLP1, PLXNC1, PMP22, POLR2F, PRKCD, PRSS33, PYGB, QDPR, QPCT, RAB38, RAB7A, RASA3, RASGRP3,
RCAN1, RENBP, RHOJ, RNF125, ROPN1B, RPS6KA3, RTF2, RTP4, S100B, SERPINA3, SERPINA5, SERPINE2, SGK1, SH2B3, SH2D1B, SH3KBP1, SH3TC2, SLAMF7, SLC1A4, SLC35B2, SLC43A1, SLC43A3, SLC45A2, SND1, SNTB1,
SNX30, SORCS1, SOX10, SPRED1, SPRR2D, SPRY2, SPRY4, SRPX, SSH1, ST3GAL4, ST3GAL6, ST6GALNAC3, STAT5A, STK10, SULT1C2, SYN3, TCN1, TDRD7, THEM4, TIE1, TIMP1, TIMP3, TLR4, TMA7B, TMEM229B,
TMPRSS5, TNFRSF14, TOMM7, TPP1, TRIB2, TRIM63, TRPV2, TXK, TYR, TYRP1, USP4, WIPI1, XYLB, ZCCHC24, ZNF697

Set: GENES_CORRELATED_WITH_BRAF_DEPENDENCY
Genes correlated with the sensitivity to CRISPR knockdown of gene BRAF. The procedure to generate this gene set is as follows: we began by generating a CRISPR sensitivity vector using the negative relative cell viability readouts from the DepMap CRISPR screen (release 25Q3, Broad Institute) for gene BRAF. We aligned this dependency data with DepMap global mRNA expression data (CCLE mRNA, release 25Q3), retaining only the 1,106 cell lines present in both datasets. The overlapping samples were randomly partitioned into a Training Set (66%) and a Test Set (34%). Using an information-theoretic association metric, we quantified the association between the CRISPR dependency target and the mRNA expression of every gene in the training set. This process ranked genes based on how closely their expression aligned with the specific gene BRAF CRISPR dependency. Subsequently, we performed a gene set optimization procedure. Using varying numbers of the top-ranked genes we constructed candidate gene signatures. We then computed the association of their ssGSEA-derived enrichment scores against the CRISPR target, and identified the gene set size that maximized the association score in the training data. This procedure defined the final genetic perturbation-based gene set for gene BRAF. Finally, we validated the gene set against the target in the test set to ensure it exceeded a minimum association threshold (0.20).
